Gene list: CPC017 NPC 24H-sb 225002-10.0
Species: Homo sapiens
Database: Enrichr library LINCS L1000 Chem Pert
Set type: genes differentially expressed after treatment with a drug or compound
Resource: https://clue.io/

Up-regulated or higher (82):
AAGAB, ACAA2, ADAM17, AKR1B1, AKR1C3, ANKRA2, ANXA11, APMAP, ARHGAP25, ARHGAP28, ARHGEF3, ASMTL, ASRGL1, ATOSB, ATRAID, ATXN10, AVEN, BCLAF1, BMP15, CACNG4, CCR9, CDC14B, CDC40, CDC42EP1, CEP170,
CHRNA4, CLCNKB, CLDN7, CLN8, COPZ1, COPZ2, CORO1A, COX7C, CROCC, CTBP2, DCT, DDR2, DPF2, EIF2S2, EZH2, FGF5, GAA, GIT2, GLRX5, HADHA, HLF, HUS1, IDH1, IQGAP1, ITGA4,
JPT2, KAT7, KHDRBS3, LDB3, MFSD1, MIF, MVB12B, NFATC4, NPR1, PIGB, PIGF, PMAIP1, POP4, PRY, RBM48, RGS2, RNMT, RRP8, RUVBL1, SH3BP5, SLC5A6, SMC1A, SMNDC1, TEX41, TMEM230,
UBQLN2, ZNF821, ZNF83, ZNF862, ZNHIT1, ZRSR2, ZSCAN12

Down-regulated or lower (56):
CLDN11 PAF1 BBIP1 GRM4 CDC42BPA TGM3 HEG1 RRN3 CCDC91 GPD2 HESX1 AKR1C1 BIN1 IFI44L CHRNA4 BTBD3 FUBP1 H2AC4 ZNF148 ALDH4A1 HOXB8 GAS8-AS1 CD7 BIRC2 CNOT8
ADGRE3 CD3E GAD2 BLNK TGFBR2 APOC1 DNASE2 CMAS BECN1 TJP1 CCDC81 DCUN1D4 GFPT1 CD164 STAMBP LSR IMPDH1 DOCK9 PHC1 CUL9 CDK16 FOLH1 EFCAB11 MFNG SPAG7
HFE GNAS BLCAP EPAS1 DNAH6 NUCB1
